# CPC006 VCAP 24H-gemcitabine-0.08

Organism: Homo sapiens
Source: Enrichr library LINCS L1000 Chem Pert
Set type: genes differentially expressed after treatment with a drug or compound
Resource: https://clue.io/

Up-regulated or higher (107):
- ABCA1 (ATP binding cassette subfamily A member 1)
- ABCD3 (ATP binding cassette subfamily D member 3)
- ABI2 (abl interactor 2)
- ACAA2 (acetyl-CoA acyltransferase 2)
- ACSF2 (acyl-CoA synthetase family member 2)
- ADAP1 (ArfGAP with dual PH domains 1)
- ADGRA2 (adhesion G protein-coupled receptor A2)
- AKAP13 (A-kinase anchoring protein 13)
- AKR1C3 (aldo-keto reductase family 1 member C3)
- ANKRD12 (ankyrin repeat domain 12)
- ANO10 (anoctamin 10)
- APBB2 (amyloid beta precursor protein binding family B member 2)
- APLNR (apelin receptor)
- APOE (apolipoprotein E)
- ARHGAP19 (Rho GTPase activating protein 19)
- ARHGAP22 (Rho GTPase activating protein 22)
- ASMTL (acetylserotonin O-methyltransferase like)
- ATN1 (atrophin 1)
- AURKA (aurora kinase A)
- BCL6 (BCL6 transcription repressor)
- BNC2 (basonuclin zinc finger protein 2)
- BTD (biotinidase)
- BTG1 (BTG anti-proliferation factor 1)
- C6orf15 (chromosome 6 open reading frame 15)
- CASKIN2 (CASK interacting protein 2)
- CCDC144A (coiled-coil domain containing 144A)
- CD81 (CD81 molecule)
- CDC16 (cell division cycle 16)
- CDKN2A (cyclin dependent kinase inhibitor 2A)
- CDV3 (CDV3 homolog)
- CEP85 (centrosomal protein 85)
- CHRM3 (cholinergic receptor muscarinic 3)
- CLN3 (CLN3 lysosomal/endosomal transmembrane protein, battenin)
- CPNE3 (copine 3)
- CRB1 (crumbs cell polarity complex component 1)
- CREM (cAMP responsive element modulator)
- CRTC3 (CREB regulated transcription coactivator 3)
- CRY2 (cryptochrome circadian regulator 2)
- CST6 (cystatin E/M)
- DCAF11 (DDB1 and CUL4 associated factor 11)
- DDX3X (DEAD-box helicase 3 X-linked)
- DUSP7 (dual specificity phosphatase 7)
- EED (embryonic ectoderm development)
- EHD3 (EH domain containing 3)
- EIF4EBP1 (eukaryotic translation initiation factor 4E binding protein 1)
- EP300 (EP300 lysine acetyltransferase)
- ESR1 (estrogen receptor 1)
- FAM182B (family with sequence similarity 182 member B)
- FEZ1 (fasciculation and elongation protein zeta 1)
- FLNA (filamin A)
- FOLH1 (folate hydrolase 1)
- FOXI1 (forkhead box I1)
- GAL (galanin and GMAP prepropeptide)
- GCLC (glutamate-cysteine ligase catalytic subunit)
- GPAA1 (glycosylphosphatidylinositol anchor attachment 1)
- GTF2H2B (general transcription factor IIH subunit 2B (pseudogene))
- H3C8 (H3 clustered histone 8)
- HNRNPH2 (heterogeneous nuclear ribonucleoprotein H2)
- HOMER2 (homer scaffold protein 2)
- IDH3A (isocitrate dehydrogenase (NAD(+)) 3 catalytic subunit alpha)
- IKZF1 (IKAROS family zinc finger 1)
- IL1B (interleukin 1 beta)
- IL6ST (interleukin 6 cytokine family signal transducer)
- IQGAP1 (IQ motif containing GTPase activating protein 1)
- ITCH (itchy E3 ubiquitin protein ligase)
- ITGBL1 (integrin subunit beta like 1)
- KAZN (kazrin, periplakin interacting protein)
- KCNJ5 (potassium inwardly rectifying channel subfamily J member 5)
- KCNK15 (potassium two pore domain channel subfamily K member 15)
- KDM4A (lysine demethylase 4A)
- KIR3DL1 (killer cell immunoglobulin like receptor, three Ig domains and long cytoplasmic tail 1)
- LDLRAP1 (low density lipoprotein receptor adaptor protein 1)
- LHCGR (luteinizing hormone/choriogonadotropin receptor)
- MSX1 (msh homeobox 1)
- MTMR7 (myotubularin related protein 7)
- MVB12B (multivesicular body subunit 12B)
- MYO1F (myosin IF)
- NBR1 (NBR1 autophagy cargo receptor)
- NCR3 (natural cytotoxicity triggering receptor 3)
- NISCH (nischarin)
- NOC2L (NOC2 like nucleolar associated transcriptional repressor)
- NPHP4 (nephrocystin 4)
- NRL (neural retina leucine zipper)
- NUDT9 (nudix hydrolase 9)
- P2RY14 (purinergic receptor P2Y14)
- P2RY2 (purinergic receptor P2Y2)
- PKIG (cAMP-dependent protein kinase inhibitor gamma)
- PLS1 (plastin 1)
- PPIB (peptidylprolyl isomerase B)
- PRKCI (protein kinase C iota)
- PSMA7 (proteasome 20S subunit alpha 7)
- PTPRC (protein tyrosine phosphatase receptor type C)
- RBCK1 (RANBP2-type and C3HC4-type zinc finger containing 1)
- RPAP1 (RNA polymerase II associated protein 1)
- SASH3 (SAM and SH3 domain containing 3)
- SMYD3 (SET and MYND domain containing 3)
- STK38 (serine/threonine kinase 38)
- TGFB2 (transforming growth factor beta 2)
- TGFBR2 (transforming growth factor beta receptor 2)
- TNFRSF11B (TNF receptor superfamily member 11b)
- UBR5 (ubiquitin protein ligase E3 component n-recognin 5)
- UTRN (utrophin)
- XBP1 (X-box binding protein 1)
- XK (X-linked Kx blood group antigen, Kell and VPS13A binding protein)
- ZNF512B (zinc finger protein 512B)
- ZWINT (ZW10 interacting kinetochore protein)
- ZXDB (zinc finger X-linked duplicated B)

Down-regulated or lower (108):
ADRB3, ANKEF1, ANKRD36BP2, APBA1, APRT, ARHGAP35, ARIH1, ASB1, ATG2B, ATP5MJ, ATP6V0D1, ATP9A, B4GALT7, BAD, BAHD1, BMP10, BTN3A1, C1orf21, C1orf35, C2CD2, CCT2, CD14, CD47, CD84, CD86,
CENPA, CIC, CLDN15, CLDN9, CNIH1, CNPY2, COA1, CYP51A1, DAXX, DENR, DEPP1, DHRS2, DLGAP1, DMWD, EGFR, EMC7, EPOR, EXTL1, FBXO46, FGFR2, FILIP1L, GNG11, GOLPH3L, GPATCH3, GPR25,
GRK3, GTF2A1, GUCA2B, HCG4B, HLA-DMA, HMGCR, HROB, HSBP1, ITGB5, JADE2, KLHL26, LSM14A, LYRM1, MTNAP1, MYL9, NGRN, NIBAN1, NOS2, NPC1, NPM3, ODR4, OXA1L, OXCT1, P4HA2, PAX8,
POLR1HASP, PSME2, PTGS1, PUM2, PVRIG, QTGAL, QTMAN, RPN1, SLC14A2, SLC1A1, STAT5B, SZRD1, TFDP1, TSPAN4, URI1, WDR26, ZMYM2, ZNF79, ZNF821, ZNF83, ZNF839, ZNF84, ZNF93, ZNHIT1, ZNRF4,
ZP2, ZPBP, ZRSR2, ZSCAN12, ZSCAN16, ZSCAN2, ZYX, ZZEF1
